Set: OR52B2 knockdown 96h HCC515
Species: Homo sapiens
Database: Enrichr library L1000 Kinase and GPCR Perturbations
Set type: genes differentially expressed after knockdown, knockout, mutation or overexpression of the named gene
Resource: https://clue.io/

Up-regulated or higher (300):
AARS1, AASS, ABCA6, ABCD4, ACR, ADAM15, ADARB2, ADRA1A, ADRB1, AHDC1, ALPI, ALPP, AMPH, ANKMY1, ANKRD53, APAF1, APEX1, AQP2, ARHGAP26, ARK2N, ASCL1, ASPM, ATG10, ATP2B3, ATXN7L3B,
BAHCC1, BAIAP2L2, BANF1, BEND5, BMP3, BTBD7, BTN3A1, BYSL, C14ORF56, CABYR, CACNA2D1, CACNA2D3, CARD8, CCDC87, CCHCR1, CCNI, CCNL1, CD3D, CDH4, CDH6, CDHR5, CDKAL1, CEBPG, CEP104, CFAP70,
CFLAR, CHAF1A, CIDEC, CLCN2, CLDN15, CLEC10A, CLOCK, COL4A1, CORO7, CPA4, CPSF1, CRYBB1, CS, CTCF, CTDSPL, CYB5B, DAAM1, DCAF1, DDX23, DNAH17, DNAJA1, DNAJB12, DNAJC28, DNMT3B, DOK1,
DYNC2LI1, DYRK1A, EDF1, EEF2KMT, EFNA2, EHMT2, EIF3K, EMX1, ERG28, EVI5, EXOSC10, FARS2, FAU, FBXW10B, FDPS, FEN1, FKRP, FOXC2, FUT6, G6PC2, GABRR1, GDI2, GIT1, GLP2R, GNAI3,
GPR4, GPR75, GRAMD2B, GRIN2A, GRM2, H1-1, HACD1, HCG4B, HMGB1, HMGCS1, HNRNPM, HNRNPUL1, HOMER2, HOXD10, HRC, IGH, IL1A, IL20RA, IMPG2, INSL6, IQSEC3, ISOC1, KCNC1, KIAA0087, KIF18B,
KLK2, KRT7, KRTAP1-3, LGALS8, LILRB3, LILRP2, LOC100506571, LOC100507424, LOC100507619, LOC399491, LOC729799, LPAR3, LRRC19, LRRC36, LRRC61, LRRFIP1, LSS, LY6G6D, MACIR, MAD1L1, MAP1S, MARCHF5, MBD2, MDN1, MGAT4C,
MGC2752, MINDY2, MIP, MMP3, MYO15B, MYOD1, MZF1, NANS, NAT9, NBEAL2, NCKIPSD, NDRG3, NDST1, NHEJ1, NHLRC2, NLGN3, NPFF, NPY2R, NPY4R, OLA1, OR7E19P, ORC2, OTUD7B, OVOL2, OXCT1,
PACSIN2, PANK3, PBRM1, PCDHA3, PCDHB17P, PCNP, PCYT2, PDE7B, PDHA2, PEF1, PELI1, PFKFB1, PGK1, PHF14, PI15, PIH1D1, PIP5K1A, PLEKHS1, PML, PMPCA, PNPLA3, POLR1E, POU3F4, PPIAL4A, PPM1G,
PPP2R3C, PRKCSH, PRSS23, PRUNE1, PSMC5, PTGS2, PTPRM, PVT1, PWP2, QPCTL, QSER1, QTGAL, QTMAN, RAB40A, RARRES2, RASSF8, RBCK1, RBMS1, RBMS2, REPS1, RESF1, RGS14, RNASEH1, RPGRIP1, RPLP0,
RPS16, RPS6KA4, RREB1, SCAPER, SCARB1, SEC63, SEMA3G, SENP2, SEPTIN11, SERPINH1, SETD3, SFI1, SIGLEC5, SIRT3, SIT1, SIVA1, SLC16A2, SLC19A1, SLC2A9, SMG7, SNRNP200, SOCS7, SOX14, SP2, SPART,
SPATA31C2, SPATA6, SPTSSA, SRD5A3, SUPT5H, TAF1B, TAF4, TAF4B, TAF7, TAFAZZIN, TAS2R1, TAS2R9, TBR1, TBX2, TCF12, TDRD1, TEX28, TGIF2, TMCO6, TNNT3, TONSL, TP53I3, TRAIP, TRPM1, TSR3,
TTC3, TUBGCP4, UBAP2L, UBE2O, UBE3A, UBTF, ULK4, UPK3A, USP11, USP29, VDAC2, VPS35, VPS39, WARS1, WFDC8, YY2, ZBED4, ZBTB44, ZCCHC4, ZNF132, ZNF280B, ZNF334, ZNF384, ZNF493, ZNF8

Down-regulated or lower (300):
PRDX2, CCDC106, CYP4F12, GRM3, PCDHA2, UGT8, OR7E87P, LOC400084, TBC1D22B, ZNF556, SLC75A1, NDEL1, FBXO21, FCN1, KIAA1654, UBE2M, ADAMTS8, DEFB4A, SELENOT, ART4, TRPC7, RUSF1, HADHB, CD63, SGSH,
HOXB3, IMPG1, IFNW1, VIM, KRT76, NOTCH2NLA, GGA3, HTR6, GIPR, MAP3K7, CENPQ, NIN, SPR, IRX5, TCHH, WNT8B, ATP6AP2, NAGLU, CFAP68, CMKLR2, ZNF266, SKIC2, ACTL7A, LINC01711, CYP27A1,
USP4, OTUB2, DELEC1, BAZ2A, ZNF202, F13B, KNL1, SDF2, HBEGF, KCNIP2, INO80D, NCBP3, KCNC2, RNFT1, MRPL40, CLTC, ZNF385D, SOX12, TROAP, PRO2964, LSM14A, COA1, ZNF205-AS1, SLC49A3, TRAPPC14,
OR2J3, ATXN2L, NEK9, ZBTB39, PIK3R4, SLC25A14, KMT2D, GRM1, ALG6, TRIP6, KRT9, N4BP2L1, OR2H1, PGAP1, MYOG, ARMC8, KEL, TRBC2, FNTA, ZHX3, CPLX2, TLR7, SMURF1, HHIPL2, MRPL22,
CACNB4, SLC4A1, IL1RAPL1, GUCY2D, VPS13D, PRPF39, ACBD4, NBL1, PHF24, MROH9, POLI, ACTN2, MSR1, REXO4, ACAD10, ARSB, FOXD3, TP53TG5, PTGES2, PRLR, GLI1, AMPD2, PRPSAP2, FAN1, PRG4,
CAPN2, TAF9, DPH2, HPF1, APC2, MAGEH1, FLJ11710, CRX, AAGAB, CT62, RPS13, TECPR2, YKT6, SYNE1, PCYT1A, IPPK, ANKRD26, SPATA31F2P, CDKN2D, IL36R, SLC17A2, JAK3, TNFRSF13B, F12, CDK17,
ZNF749, SH2D2A, CAV2, CARS2, TMEM183A, CLSTN3, SMG6, CNKSR2, CHPF2, GP1BA, PIGT, EPB41L4B, TIMM8A, SSX3, COA3, LONRF3, CGRRF1, C6orf47, GRB10, NRG2, ATXN7L1, IGKV1D-8, CSF2, ARSD, UTP25,
MAGEF1, CD22, SULT4A1, RTCB, RIMBP2, NOCT, IQCC, UBE2I, SLC24A1, MRPL24, RWDD1, VCX2, IFNA6, H1-6, FGF9, RRBP1, IGHA1, DLX4, ZNF614, HS3ST3B1, CNOT8, TMC7, HCCS, LSM12, TFDP3,
GRB14, HAND2, GLRA2, RPL39, CASK, MRPL46, EIF2B5, DPF2, GPR107, BTF3P11, ARL3, SHOC2, RRM1, ELP4, HNF4G, TIAM1, UBXN4, CUL3, NACA, SLC9A7, OR3A2, CD320, OLIG2, STMN4, ATP9A,
HSBP1, SCAMP1, CRIP1, KLK15, KCNA3, DTNA, CRP, YTHDF2, HABP4, DTX3, RXFP3, TRIM33, VGLL4, ENTPD7, LOC100130331, MX1, ALK, CREM, RBM4, PIWIL1, DRD3, KAT6A, YIPF1, PLEKHA5, NRF1,
P2RY10, RPL23A, SLC11A2, PSMD13, PSD, MIA2, PDX1, CYP2F1, IFNA8, SHPK, NYX, LOC100130354, OSTF1, SLCO1B1, MAGEA8, BEST1, RPL32, SCTR, TMA7, CDH9, LINC00588, RAD21L1, TMED9, ZNF337, ENOX2,
ZNF778, ATP5PB, LMX1B, FURIN, ATP6V0A2, C5AR2, MOS, PRKACG, ATP6V1F, CDK5RAP3, CABP5, DHRS7, CSTF2, KCNV1, OR12D2, H3-4, GDF11, GCM2, PNLIP, NR2C1, RPLP1, ACVR2B, MRPS22, IST1, ABCA1
